Organism: Homo sapiens
Source: Harmonizome dataset Tahoe Therapeutics Tahoe 100M Perturbation Atlas
Set type: drug perturbation
Association: gene-drug perturbation associations by differential expression of gene following drug perturbation
Measurement: gene expression by RNA-seq

Increased expression (100):
FTL, RPL23, HSPA5, TPT1, HSP90B1, RPL12, RPS19, RPS8, RPS12, RPL31, RPL35A, B2M, RPL19, RPLP1, RPL26, RPL34, NPM1, RPLP2, RPS14, RPL35, RPS6, RPS3, NAP1L1, RPL36, ZNF292,
EIF1, RPL18, RPL11, GOLGA4, CTNNB1, RACK1, MT2A, RPS4X, TRA2A, RPS27A, HSP90AB1, BHLHE40, RPS27, RPS17, ELF3, KDM3A, RPL28, RPS2, APP, RPL37A, RPL17-C18orf32, HNRNPH1, RPL32, MATR3, RLF,
RPLP0, SQSTM1, RPL9, HELZ, RPS5, PPP1R15A, RPS16, RPS20, OGA, FHIP1A, RPS29, RPL13A, SKP1, DDIT4, ERO1A, RPL7, S100A9, SPAG9, HMGB2, ARL6IP1, NAMPT, RPS24, FXR1, AP3S1, RPL27,
RPS25, KIF5B, NRIP1, TMSB10, RYBP, SERINC1, CANX, RPL14, RPL38, NR1D2, ARIH1, RPL21, DYRK1A, UQCRB, LCORL, SMAD3, CALR, PUM1, TAF1D, ANKRD33B, SET, GPX4, RYK, UGCG, TOP2B

Decreased expression (100):
- IGFBP3 (insulin like growth factor binding protein 3)
- DCBLD2 (discoidin, CUB and LCCL domain containing 2)
- ASPH (aspartate beta-hydroxylase)
- SIPA1L3 (signal induced proliferation associated 1 like 3)
- PSD3 (pleckstrin and Sec7 domain containing 3)
- TPM4 (tropomyosin 4)
- NDRG1 (N-myc downstream regulated 1)
- DLC1 (DLC1 Rho GTPase activating protein)
- EGFR (epidermal growth factor receptor)
- LIMCH1 (LIM and calponin homology domains 1)
- CD44 (CD44 molecule (IN blood group))
- BICD1 (BICD cargo adaptor 1)
- ZBTB20 (zinc finger and BTB domain containing 20)
- HMGA1 (high mobility group AT-hook 1)
- CCND1 (cyclin D1)
- AGAP1 (ArfGAP with GTPase domain, ankyrin repeat and PH domain 1)
- POTEF (POTE ankyrin domain family member F)
- SVIL (supervillin)
- HMGA2 (high mobility group AT-hook 2)
- VCL (vinculin)
- ALCAM (activated leukocyte cell adhesion molecule)
- LPP (LIM domain containing preferred translocation partner in lipoma)
- DSCAML1 (DS cell adhesion molecule like 1)
- UBE2E2 (ubiquitin conjugating enzyme E2 E2)
- LRRFIP1 (LRR binding FLII interacting protein 1)
- RHEX (regulator of hemoglobinization and erythroid cell expansion)
- VCAN (versican)
- SRGAP1 (SLIT-ROBO Rho GTPase activating protein 1)
- GAPDH (glyceraldehyde-3-phosphate dehydrogenase)
- ACTG1 (actin gamma 1)
- BPTF (bromodomain PHD finger transcription factor)
- FLNB (filamin B)
- EGR1 (early growth response 1)
- DIAPH3 (diaphanous related formin 3)
- TBC1D5 (TBC1 domain family member 5)
- RBMS3 (RNA binding motif single stranded interacting protein 3)
- ITGA6 (integrin subunit alpha 6)
- PABPC1 (poly(A) binding protein cytoplasmic 1)
- SEPTIN9 (septin 9)
- BRIP1 (BRCA1 interacting DNA helicase 1)
- ZFP36L1 (ZFP36 like 1 zinc finger CCCH-type)
- PAX8 (paired box 8)
- RAD51B (RAD51 paralog B)
- LAMA4 (laminin subunit alpha 4)
- PHLDB2 (pleckstrin homology like domain family B member 2)
- CAPN2 (calpain 2)
- MKI67 (marker of proliferation Ki-67)
- ITGB8 (integrin subunit beta 8)
- KRT7 (keratin 7)
- NF1 (neurofibromin 1)
- PKM (pyruvate kinase M1/2)
- MAML2 (mastermind like transcriptional coactivator 2)
- PCED1B (PC-esterase domain containing 1B)
- ATG7 (autophagy related 7)
- LDHA (lactate dehydrogenase A)
- IMMP2L (inner mitochondrial membrane peptidase subunit 2)
- LAMC2 (laminin subunit gamma 2)
- PATJ (PATJ crumbs cell polarity complex component)
- PTPRK (protein tyrosine phosphatase receptor type K)
- SMYD3 (SET and MYND domain containing 3)
- SH3KBP1 (SH3 domain containing kinase binding protein 1)
- CDCP1 (CUB domain containing protein 1)
- SHANK2 (SH3 and multiple ankyrin repeat domains 2)
- FHIT (fragile histidine triad diadenosine triphosphatase)
- ITGB1 (integrin subunit beta 1)
- FLNA (filamin A)
- DOCK4 (dedicator of cytokinesis 4)
- P4HA1 (prolyl 4-hydroxylase subunit alpha 1)
- EHBP1 (EH domain binding protein 1)
- GPR39 (G protein-coupled receptor 39)
- ZMYND8 (zinc finger MYND-type containing 8)
- WASF2 (WASP family member 2)
- PMEPA1 (prostate transmembrane protein, androgen induced 1)
- F3 (coagulation factor III, tissue factor)
- PTK2 (protein tyrosine kinase 2)
- PPP1R13L (protein phosphatase 1 regulatory subunit 13 like)
- ACTN4 (actinin alpha 4)
- CREB5 (cAMP responsive element binding protein 5)
- OSBPL10 (oxysterol binding protein like 10)
- ZFHX3 (zinc finger homeobox 3)
- N4BP2L2 (NEDD4 binding protein 2 like 2)
- GLIS3 (GLIS family zinc finger 3)
- ANXA3 (annexin A3)
- FNDC3B (fibronectin type III domain containing 3B)
- UACA (uveal autoantigen with coiled-coil domains and ankyrin repeats)
- FNIP1 (folliculin interacting protein 1)
- NDUFAF2 (NADH:ubiquinone oxidoreductase complex assembly factor 2)
- MAP4 (microtubule associated protein 4)
- ADAMTS9 (ADAM metallopeptidase with thrombospondin type 1 motif 9)
- TANC2 (tetratricopeptide repeat, ankyrin repeat and coiled-coil containing 2)
- PLEKHA1 (pleckstrin homology domain containing A1)
- TNIK (TRAF2 and NCK interacting kinase)
- AXL (AXL receptor tyrosine kinase)
- ZNF609 (zinc finger protein 609)
- AHNAK (AHNAK nucleoprotein)
- PDGFC (platelet derived growth factor C)
- TIMP2 (TIMP metallopeptidase inhibitor 2)
- ITGA3 (integrin subunit alpha 3)
- THSD4 (thrombospondin type 1 domain containing 4)
- TCF12 (transcription factor 12)

Gene list: Gallic acid (hydrate)_HEC-1-A
Gallic acid (hydrate) perturbation in HEC-1-A cell line (Tahoe Therapeutics)
